Organism: Homo sapiens
Source: Enrichr library HDSigDB Human 2021
Set type: gene signatures collected for Huntington's disease research
Resource: https://www.hdinhd.org/

Genes (334):
ABCG1, ACAT1, ACKR3, ACTN2, ACTR2, ADARB1, AGO2, AKAP5, AKAP7, ALCAM, AMIGO2, ANK3, APBA2, APP, ARHGEF9, ARID4A, ARPP21, ASIC2, ASPH, ATP1B1, ATP2A2, ATP2B1, ATP2B2, ATRNL1, ATXN7L3B,
BAIAP2, BAMBI, BASP1, BCR, BRINP1, BZW2, C1QTNF4, CACNB2, CADPS, CADPS2, CAMK2A, CAMK2B, CAMK2G, CAMKMT, CAMKV, CARTPT, CBARP, CCN2, CCNI, CD200, CD47, CD9, CDC42SE2, CDH13, CDH2,
CDK19, CDO1, CDS1, CELF4, CERK, CHN1, CITED2, CKMT1A, CKMT1B, CLDN11, CNKSR2, CNR1, COL4A1, CORT, COX6A2, CPLX1, CPXM1, CRACDL, CRTAC1, CXXC5, CYP51A1, DCLK1, DDAH1, DDN, DDX6,
DESI2, DGKZ, DLGAP1, DOCK9, DPY19L1, DRD1, DUSP1, EGR1, EIF5, ELMOD1, ENC1, ENO2, EPHA4, ETS2, FAM114A1, FAM20C, FHL2, FNDC1, FNDC3B, FOXP1, GABRA5, GAD1, GAD2, GAS6, GAS7,
GDA, GDF10, GJB2, GLCCI1, GLRA2, GNAO1, GNG7, GOT1, GPATCH8, GPR155, GPR6, GPR88, GRIA2, GRIA3, GRM3, GRP, GSK3B, GUCY1A1, GUCY1B1, HERC1, HIP1, HRH3, HS3ST1, HS3ST2, HTR2C,
IGF1, IGSF1, INA, INPP4B, INSIG1, IQSEC1, ITPR1, IVNS1ABP, KCNA1, KCNC1, KCNC2, KCND2, KCND3, KCNIP2, KCNJ4, KCNS3, KLHL13, KMT2E, KRAS, LAMB1, LIMCH1, LINGO1, LINGO2, LMO4, LMO7,
LNX1, LPL, LRATD1, LZTS1, MAGI3, MAOB, MAPK10, MAT2B, MATK, MBP, MEF2C, MEIS2, MGLL, MMD, MSANTD3-TMEFF1, MTFP1, MTHFD1L, MYH10, MYO5A, MYO5B, MYT1L, NCALD, NECAB2, NEDD4, NEFL,
NEGR1, NELL1, NEU2, NEXN, NFAT5, NFIA, NFIB, NFIX, NGEF, NNAT, NOS1AP, NPTX1, NPY, NR3C2, NR4A3, NRBP2, NRGN, NRSN1, NRXN1, NRXN3, NSF, NSG2, NTM, NTNG1, NTRK2,
NUDT4, NXPH1, OLFM1, OLFM3, OPCML, OXCT1, PACSIN1, PAPSS2, PATJ, PCDHA13, PCP4, PCP4L1, PDE10A, PDE2A, PDE4B, PDPK1, PDPK2P, PDZRN3, PELI1, PENK, PGBD5, PGM2L1, PIP4K2A, PITPNM2, PLAGL1,
PLCB1, PLCL1, PLCXD3, PLK2, PLXNC1, PMEPA1, PMVK, PNOC, PPM1L, PPP1R1B, PPP3CA, PRKAR2B, PRKCB, PRKCE, PRSS23, PTHLH, PTMA, PTPN5, PTPRD, PVALB, QKI, RAB14, RAB15, RAB3B, RAPGEF5,
RAPH1, RASD1, RASD2, RASGRF1, RASL11B, RBFOX3, RCAN2, RELN, RGS2, RGS4, RTN4RL1, RYR2, SCD, SCN1A, SCN3A, SCN3B, SEMA6D, SEPTIN6, SERPINI1, SF3B1, SFXN5, SGK1, SH3KBP1, SIPA1L1, SKI,
SLA, SLC12A5, SLC1A1, SLC24A2, SLC24A3, SLC25A22, SLC39A10, SLCO1C1, SMARCA4, SNCA, SORCS2, SORCS3, SPARC, SPHKAP, SPOCK2, SPTBN1, SRPK2, SST, SSTR1, STK32C, STMN1, STMN4, SV2A, SV2B, SYN2,
SYNDIG1, SYNJ1, SYNPR, SYTL2, TCAP, TCF4, THRA, TLE2, TMEFF1, TMEM178A, TMOD2, TNIK, TPBG, TRIB2, TRIO, TRPC3, TRPC4, TSPAN5, TTC7B, TTR, USP2, VEPH1, VEZF1, VGF, VLDLR,
VSNL1, WDFY1, WIPF3, YPEL4, YWHAH, ZFP91, ZNF106, ZNF292, ZNF462

Gene list: Genes Down-Regulated In Htt-N171-82Q Changed Genes In Rat Striatal Neurons GSE1918
Study: GSE1918
